Gene set: Pravastatin (sodium)_BT-474
Species: Homo sapiens
Database: Harmonizome dataset Tahoe Therapeutics Tahoe 100M Perturbation Atlas
Description: Pravastatin (sodium) perturbation in BT-474 cell line (Tahoe Therapeutics)
Set type: drug perturbation
Association: gene-drug perturbation associations by differential expression of gene following drug perturbation
Measurement: gene expression by RNA-seq

Increased expression (100):
VMP1 NCOA3 RPL23 CEMIP HSP90AA1 CEP250 MCL1 GPRC5A PDLIM5 SP100 GRB10 DTNA KIAA1217 GBE1 PLSCR1 IFI6 INTS6 ARIH1 SET HSP90AB1 STAT1 PLSCR2 ENAH ITGB1 VEGFA
MSI2 RPL37A SERPINA3 RPS17 PARP14 MYH9 SHANK2 TSC22D2 POTEF UBAP1 RASA2 SLC22A23 RPS6KA3 DNAJB6 ELL2 SMG1 PFDN4 VCP ASXL1 MUC6 HSPA8 IGFBP5 IGF1R PITPNC1 RABGEF1
KDM2A BZW1 MT2A PPP1R15A SAMD4A RPS6 LUC7L3 MAP4K4 HIVEP2 RBM25 DYRK1A FHIP1A CTNND1 NPC1 EZH2 SFPQ MIDEAS TRIP12 NRIP1 TRA2B INHBA WEE1 RCOR1 VCL GOLGB1
BIRC3 ADAM17 ATAD2 DDX60L EGR1 TAF15 EIF2AK2 MED13L HOMER1 DNAJA1 ITGA2 USP53 CSNK1A1 AMPD3 SCARB1 TRIO ANKRD11 UQCC1 ARHGAP26 GSE1 CCNL1 TMEM165 RPS12 HILPDA CWC25

Decreased expression (100):
- ZMYND8 (zinc finger MYND-type containing 8)
- ASPH (aspartate beta-hydroxylase)
- LASP1 (LIM and SH3 protein 1)
- GAPDH (glyceraldehyde-3-phosphate dehydrogenase)
- ACACA (acetyl-CoA carboxylase alpha)
- ERBB2 (erb-b2 receptor tyrosine kinase 2)
- SCD (stearoyl-CoA desaturase)
- ACTG1 (actin gamma 1)
- AHNAK (AHNAK nucleoprotein)
- TRPS1 (transcriptional repressor GATA binding 1)
- FTH1 (ferritin heavy chain 1)
- ABCC3 (ATP binding cassette subfamily C member 3)
- CDK12 (cyclin dependent kinase 12)
- RARRES1 (retinoic acid receptor responder 1)
- PABPC1 (poly(A) binding protein cytoplasmic 1)
- PTMA (prothymosin alpha)
- NCOA6 (nuclear receptor coactivator 6)
- ZNF217 (zinc finger protein 217)
- GRB7 (growth factor receptor bound protein 7)
- TRPC4AP (transient receptor potential cation channel subfamily C member 4 associated protein)
- CLTC (clathrin heavy chain)
- MLLT6 (MLLT6, PHD finger containing)
- HMGCS1 (3-hydroxy-3-methylglutaryl-CoA synthase 1)
- TC2N (tandem C2 domains, nuclear)
- YWHAB (tyrosine 3-monooxygenase/tryptophan 5-monooxygenase activation protein beta)
- KRT19 (keratin 19)
- GDPD1 (glycerophosphodiester phosphodiesterase domain containing 1)
- CCND1 (cyclin D1)
- PSMD3 (proteasome 26S subunit, non-ATPase 3)
- DUSP4 (dual specificity phosphatase 4)
- NTN4 (netrin 4)
- RAB27B (RAB27B, member RAS oncogene family)
- MYL12B (myosin light chain 12B)
- ENO1 (enolase 1)
- RNF19A (ring finger protein 19A, RBR E3 ubiquitin protein ligase)
- CANX (calnexin)
- TAOK3 (TAO kinase 3)
- PGK1 (phosphoglycerate kinase 1)
- HSPA5 (heat shock protein family A (Hsp70) member 5)
- LMAN1 (lectin, mannose binding 1)
- MYOF (myoferlin)
- ARHGAP32 (Rho GTPase activating protein 32)
- TPT1 (tumor protein, translationally-controlled 1)
- PIK3R3 (phosphoinositide-3-kinase regulatory subunit 3)
- SLC7A2 (solute carrier family 7 member 2)
- CD164 (CD164 molecule)
- CCNI (cyclin I)
- ZBTB20 (zinc finger and BTB domain containing 20)
- CALM1 (calmodulin 1)
- SLC38A1 (solute carrier family 38 member 1)
- RRBP1 (ribosome binding protein 1)
- MYL12A (myosin light chain 12A)
- SEMA3C (semaphorin 3C)
- WSB1 (WD repeat and SOCS box containing 1)
- TMEM123 (transmembrane protein 123)
- FBXL20 (F-box and leucine rich repeat protein 20)
- FADS2 (fatty acid desaturase 2)
- DDX5 (DEAD-box helicase 5)
- ARFGEF2 (ARF guanine nucleotide exchange factor 2)
- MAP4 (microtubule associated protein 4)
- VAV3 (vav guanine nucleotide exchange factor 3)
- GATA3 (GATA binding protein 3)
- CYP1B1 (cytochrome P450 family 1 subfamily B member 1)
- UBE2H (ubiquitin conjugating enzyme E2 H)
- THSD4 (thrombospondin type 1 domain containing 4)
- CATSPERB (catsper channel auxiliary subunit beta)
- MYO6 (myosin VI)
- TMSB4X (thymosin beta 4 X-linked)
- PTPRF (protein tyrosine phosphatase receptor type F)
- YPEL2 (yippee like 2)
- LOC112694756 (uncharaterized LOC112694756)
- NCOA7 (nuclear receptor coactivator 7)
- TMC5 (transmembrane channel like 5)
- NEDD4L (NEDD4 like E3 ubiquitin protein ligase)
- DST (dystonin)
- KRT8 (keratin 8)
- SMYD3 (SET and MYND domain containing 3)
- ATP1B1 (ATPase Na+/K+ transporting subunit beta 1)
- RESF1 (retroelement silencing factor 1)
- ZNF652 (zinc finger protein 652)
- PLCB1 (phospholipase C beta 1)
- ITGA3 (integrin subunit alpha 3)
- ARHGAP35 (Rho GTPase activating protein 35)
- PTK2 (protein tyrosine kinase 2)
- VDAC1 (voltage dependent anion channel 1)
- ITFG1 (integrin alpha FG-GAP repeat containing 1)
- NF1 (neurofibromin 1)
- STAU1 (staufen double-stranded RNA binding protein 1)
- TXNRD1 (thioredoxin reductase 1)
- GRHL2 (grainyhead like transcription factor 2)
- BCAS1 (brain enriched myelin associated protein 1)
- KRT18 (keratin 18)
- ESRP1 (epithelial splicing regulatory protein 1)
- RIMS2 (regulating synaptic membrane exocytosis 2)
- WWC1 (WW and C2 domain containing 1)
- MARCKS (myristoylated alanine rich protein kinase C substrate)
- SIDT1 (SID1 transmembrane family member 1)
- ZFAND3 (zinc finger AN1-type containing 3)
- ZC3H11A (zinc finger CCCH-type containing 11A)
- RPL8 (ribosomal protein L8)
